# PPP1CA

Organism: Homo sapiens
Source: Harmonizome dataset LINCS L1000 CMAP CRISPR Knockout Consensus Signatures
Set type: gene perturbation
Association: gene-gene associations by differential expression of gene A following perturbation of gene B
Measurement: gene expression by L1000 assay

protein phosphatase 1, catalytic subunit, alpha isozyme. The protein encoded by this gene is one of the three catalytic subunits of protein phosphatase 1 (PP1). PP1 is a serine/threonine specific protein phosphatase known to be involved in the regulation of a variety of cellular processes, such as cell division, glycogen metabolism, muscle contractility, protein synthesis, and HIV-1 viral transcription. Increased PP1 activity has been observed in the end stage of heart failure. Studies in both human and mice suggest that PP1 is an important regulator of cardiac function. Mouse studies also suggest that PP1 functions as a suppressor of learning and memory. Three alternatively spliced transcript variants encoding different isoforms have been found for this gene. [provided by RefSeq, Jul 2008] (NCBI Entrez Gene Database, 5499)

Increased expression (249):
XPO7, EIF2S3, RCAN1, MT1X, DAXX, GRB7, SCGB2A1, TUBB2A, FCGBP, SCD5, ASS1, C14orf132, BPHL, SYBU, CLU, ETFB, CSRP2, TUBB2B, LAMP3, ATF3, OPHN1, PADI2, CFI, ALDH5A1, HSPB1,
NT5E, FAR2, SELENBP1, HSPA1A, CRABP1, S100A7, SYT1, SELL, SLC1A1, LRRFIP1, CAST, ISG15, VAV3, CDKN1A, KLF6, LCP1, AQP3, PNMA8A, RGCC, NRN1, TOMM20, XIC, CXCL14, MAB21L2, CXCL12,
EFHD1, MFAP3L, SH3YL1, IVNS1ABP, IGFBP2, CA12, TARBP1, CRABP2, SCGB2A2, S100A9, E2F2, PEBP1, DPEP1, MX1, RRS1, TBX2, EIF6, DNTT, SLC5A6, PDCD4, S100A8, CASP2, FGFR4, IFI6, ABLIM1,
OARD1, LMCD1, GAP43, RFC5, CXADR, F3, EEF1A2, MT2A, GSTZ1, ASAP2, ATP1A1, ROBO1, GPR137B, NELL2, BHLHE41, PRPH, TCF7, MCL1, FKBP5, PDE4B, C3, CEMIP, HSPD1, PABPC4, JUND,
RAB29, AK4, DDX11, MT1F, PALMD, ZNF395, MEIS1, DDIT4, IGLL1, CD58, GLDC, SMAGP, SCPEP1, DIO1, SLC2A3, RRAGD, CRELD2, NES, SLC7A7, IFI16, PGAP3, SIK1, DSP, MAL, BRD2,
BID, MEN1, CHGB, OXA1L, LRP4, ADD3, BLNK, RAG1, NEFM, VSNL1, ETHE1, BAALC, TAOK3, ADAT1, SNAP25, IFI44L, FGF9, CFAP20, GSDMB, NOLC1, FOSB, HEY1, STAG3, HSP90B2P, AKAP12,
GPM6B, FXR1, LETMD1, NPDC1, CFAP298, MAP1A, CXCL8, C1orf115, ATP1A2, EYA2, MUC2, AKIRIN1, DOK5, FGB, PLLP, SEMA5A, PEG3, IGBP1, ISG20, SPATA2L, EIF4B, PNRC1, ACSL5, ABCG2, STMN2,
SYT17, CLDN7, OLFML3, ARHGEF6, GTF2H3, ZIC1, HSD11B2, TNFRSF10B, PCK2, SPRED2, ZFP36, ALDH3B1, WEE1, IFI27, PROM1, FAIM, PDE8B, INA, SLC1A4, ASRGL1, NAV2, HEXB, WIF1, SATB2, NDRG1,
CCN2, OGDHL, PMP2, DDR2, UMOD, YPEL5, RARRES1, ZMAT3, BEX1, DST, OGFOD1, ZNF721, ITM2C, SERINC3, MBD2, ZC3HAV1, MMP3, GGCT, GSR, TBC1D4, PODXL, HNRNPL, PPP1R16B, CAPN3, PCOLCE,
GAD1, NFIL3, COX4I1, SERPINB1, SEZ6L2, ALCAM, LEFTY1, AOC1, CSNK2A2, TERT, IK, TSPAN3, NDRG2, FGF1, TMEM176B, FABP1, MCAM, CYP1A1, IER3, FBXW7, PNPLA3, PAPSS2, RNF128, BCAS1

Decreased expression (249):
GNA11, ID1, TPSAB1, DNAJA3, CXCL9, FSTL1, PHACTR2, SC5D, S100P, CADM1, KRT17, CCND1, TUBB6, CPA3, TMEM126B, SLC37A4, AKR1C3, ANXA3, YAP1, NBL1, TAGLN, CPB1, MAP7, CHAC1, CXCL10,
MAGED1, NMU, GPX3, DHRS2, EFNB2, CILP, GLS, TRAPPC4, JCHAIN, CCND2, CD320, BAD, MALL, P2RY14, ADRB2, NPTX2, AMIGO2, ABHD17A, NPM3, CDKN3, RAB32, RXRA, SIDT2, BASP1, ANKRD49,
SLIT2, TNFAIP8, TAX1BP3, TGM2, NUSAP1, H2AX, COMP, FBN2, ATP11B, IL18, NADK, MTMR2, PAEP, CLEC2B, TMEM135, CAV2, NXN, S100A2, RPS4Y1, P3H2, AGR2, IDO1, LTBP2, THAP12, MNAT1,
FBLN1, TXNDC9, CCL2, CD40, SUB1, ZMYM2, MICU2, GSTT1, SH3BGRL, LYN, ADO, DLG1, SERPINE2, SMAD7, GNG10, PRKCZ, MICALL1, GALNT3, SNX7, AMD1, G6PD, PEX3, RCAN2, TGFBI, MET,
PMP22, COL6A2, DVL1, SLC38A6, GTPBP8, ENC1, PLPP1, NSMF, HES1, CYTH1, GSTM3, PGC, IGFBP4, HAUS3, LTF, RERE, REXO2, RBM7, INPP4B, SNRPB, CLGN, SIK3, TMEM158, EED, CSRP3,
NOTCH2, CCL8, MED17, MAEA, UBE2S, CDK8, COMMD8, CAMKK2, BTF3P11, TGFB1, PMM2, GULP1, BCL7B, NNMT, ELN, NELL1, RAB38, PER3, ITM2A, SOAT1, SPTAN1, MMP2, COL2A1, UAP1, KDM5D,
FKBP1B, CITED2, MPRIP, LRP5, BNIP3, RP2, MN1, PTPRG, SPR, DBF4, RASA1, RAPSN, MARCHF1, SKIC3, IDH3A, RPS5, CXCL11, FDX1, ME1, COMMD10, TMEM165, ATG4B, PTS, UBE2D1, RNASE1,
NDNF, PMF1, TLE4, PCSK6, ITGAE, UBR4, MAD2L1, COQ2, GPRC5A, KCTD5, CREBZF, HSD17B12, RBPMS, SOCS1, FGL2, DSE, ITGA8, SKIC8, PRSS3, HYOU1, C1QA, PLK2, DCHS1, BCAP29, MED28,
POSTN, TACC3, MBOAT7, MRPS12, RHOD, PDGFC, UBE2M, GZMA, ALDH1A3, RNF6, SRPRA, HSF2, APOBEC3G, CCL4, OGFOD3, CCNB1, RIT1, SULT1C2, CENPU, POLR2L, CD151, MTCL1, TSPAN4, SDF4, SLCO4A1,
SNX3, MRPS2, ATP5MG, ACAD8, RANBP1, PKN2, NOL11, COPS4, GJA1, LYZ, KAT5, TYMP, CAV1, CAVIN1, MPZL2, DNAJB6, SOCS5, EDRF1, PLA2G2A, TRIM28, NUDT11, TFAM, INTS6, TLK2

Link: https://ncbi.nlm.nih.gov/gene/5499
